# Nippostrongylus brasiliensis_mouse_lung_GDS2024_microbe:147

Organism: Mus musculus
Source: Enrichr library Microbe Perturbations from GEO
Set type: genes differentially expressed after infection
Resource: http://www.ncbi.nlm.nih.gov/geo/

Up-regulated or higher (210):
Csrp1, Napsa, Cxcl15, Atp6v0c, Tagln, Npc2, Sparc, Rpl19, Mid1ip1, Atp8a1, Nppa, Rtl8a, Cpm, Rnaset2b, Itgax, Fasn, Hdc, Gm16374, Hspa8, Scgb3a1, Sftpb, Rpl4, Klf4, Rps17, Hc,
Col4a2, Ctnnb1, Eef1a1, Col1a2, Serpine2, Tyrobp, Col6a2, Col6a1, Col4a1, Mt2, Chi3l1, Pmepa1, Errfi1, Atp1b1, Hba-a2, Rpl3, Dram1, Rpl15, Fxyd5, Cdkn1a, Fabp5, Hbb-b1, Rps14, Ccl6, Hspa1a,
Cldn5, Lpcat1, Hsp90ab1, Lgals3, Tmem212, Ctsh, Mfap5, Rps10, Rpl38, Itgb2, Ager, Tpt1, Rpl39, Fhl1, Cdh5, Cyp26b1, Pabpc1, Gyg1, Eln, Cd9, Amotl2, Tuba1a, Rps5, Aamp, Acta2,
Uba52, Ckb, Actg1, Acer2, Tspan9, Tmsb10, Fbn1, Il18r1, BC094435, Atp11a, Sgk1, Slc34a2, Gstm2, Plpp1, Cldn3, Rps18-ps6, Cd74, Akap12, Retnla, Cyba, Rpl10, Scgb1a1, Lcn2, GM3601, Rpl26,
Cyp1a1, Rpl41, Elof1, Ctsk, Hspa1b, Fstl1, Mcl1, Hp, Cfd, Eif3f, Muc1, Rpl17-ps9, LOC100048552, Acadm, Atp2a2, Dnajb1, Hlx, Egfl7, Nrarp, Tmsb4x, Egflam, Col3a1, Scgb3a2, Gpx3, Col1a1,
Col5a2, Plin2, Rplp0, Myl7, Sftpa1, Ctsd, Rplp2, Wfdc2, Sftpd, Ifi27l2a, Klf2, Mfap4, Clk1, Lox, Rnase4, Itga8, Tax1bp3, Phlda1, Hbb-b2, Prelp, S100a9, Gm6788, Chil3, Ero1a, Limch1,
Ltbp2, Abca3, Rps6-ps4, Alas2, Dynlrb2, Avpi1, Mmp2, Cd24a, Dbi, Oaz1-ps, Rpl18a, Alox5ap, Elovl1, S100g, Fn1, Ftl1, Tmbim6, Rps9, Rps28, Entrep1, Cyp2f2, Gm8225, Cd81, Apoe, Npnt,
Bgn, Rsrp1, Scd1, Rps2, Lrrc23, Oaz1, Cst3, Myl9, Rps3a1, Lyz2, AU040972, Dpep1, Sftpc, Lrg1, Emb, Psme1, S100a8, Acta1, Lilrb4a, Psap, Rpl28, Ogn, Anxa2, Ctss, Loxl1,
Actc1, Col6a3, Ldhb, Mrc2, Rpl31-ps17, Dnaja1, Nr1d1, Tma7, Il33, Pfn1

Down-regulated or lower (390):
1200015M12Rik, 1200016E24RIK, Lrrc8b, 2900054C01Rik, 3930401B19Rik, Jcad, Morf4l1-ps1, Abca8a, Adgrf5, Adgrl4, Adh1, Adrb1, Adrb2, Ahnak, Ahr, Akap5, Akr1c14, Alad, Alas1, Aldh1a1, Ankrd13a, Anp32b, Aplnr, App, Aqp1,
Aqp5, Arhgdia, Arhgef26, Arhgef3, Arl1, Arrdc3, Atp5pf, AW112010, Bag1, BC028528, Bmpr2, Bpifa1, C1qa, C1s1, C3, Ca4, Cadm1, Calcrl, Calm1, Capn2, Capns1, Cav1, Cav2, Cavin2, Ccl8,
Ccn2, Cd151, Cd34, Cdc42bpg, Cdo1, Ces1d, Cfh, Cirbp, Cldn18, Clec14a, Clec1a, Clec3b, Clic3, Clic4, Clic5, Clptm1l, Cnbp, Cnn2, Cnn3, Cnppd1, Col4a3, Cox7a2, Crim1, Crip1, Crip2,
Cryab, Csde1, Csgalnact2, Ctdsp1, Ctdspl, Ctla2a, Cxcr4, Cyb5a, Cyp2a5, Cyp2b10, Cyp4b1, Cyyr1, Dazap2, Dbp, Ddx5, Dek, Dennd2b, Dennd5a, Dgkz, Dnajb9, Dnajc8, Dpysl2, Dynlt3, E430024C06RIK, Egr1,
Ehd4, Eif4a1, Elovl5, Ephx1, Eva1b, Fam162b, Fam76a, Fdx1, Flot1, Fmo1, Fmo2, Fos, Frmd6, Fus, Gabarapl1, Gbp2, Gbp2b, Gimap4, Gimap8, Gm10268, Gm10269, Gm11702, Gm12191, Gm12508, H3f5,
Gm13363, Gm13430, Rpl37rt, Gm16409, GM19420, GM19558, Gm19579, Gm2710, Ndufb4c, Gm4076, Gm5805, Gm6402, Gng11, Golga7, Gpm6a, Gprc5a, Gps1, Grem2, Gsta3, Gsta4, Gstp1, Gucy1b1, H1f0, H1f2, H2-Q7,
H2bc4, H3f3b, Herpud1, Hey1, Higd1c, Hint1, Hlf, Hmgn1, Hmgn2-ps1, Hnrnpa2b1, Hnrnpa3, Hnrnph2, Hnrnpk, Hnrnpm, Hnrnpul1, Hpgd, Hsd11b1, Hsp90b1, Hspb1, Icam1, Id3, Ifit3, Ifitm1, Ifitm2, Ifrd1,
Igfbp5, Igfbp6, Iigp1, Ik, Inmt, Ivns1abp, Kdr, Kit, Kitl, Klf9, Krt19, Krt7, Lamp2, Lamtor5, Laptm4b, LHFP, Lmo7, LOC100503721, LOC100505088, Lrrc58, Ly6a, Lyve1, Map7d1, Matr3, Tmt1a,
Tmt1a2, Tmt1a3, Mindy2, Morf4l1, Morf4l2, Mpc1, Msn, Myadm, Myh10, Myh14, Myl12a, Myl12b, Mylip, Myo1b, Myo1c, Myzap, Naa60, Nckap1, Nckap5, Ndfip1, Ndufa2, Neat1, Nebl, Nfkbia, Nherf2,
Nhlrc2, Nme2, Nptn, Nr1d2, Nr3c1, Nrep, Ntan1, P4hb, Paip2, Pakap, Pcbp2, Pcdh1, Pcnp, Pcolce2, Pdcd5, Pde5a, Pdgfa, Pdlim2, Pdpn, Pecam1, Per2, Pgk1, Pgrmc1, Phldb2, Pigp,
Pkd2, Plpp3, Pls3, Pltp, Pon1, Postn, Ppia, Ppp1cb, Ppp1r14a, Ppp3ca, Prdx6, Prex2, Prickle1, Prkci, Psmb4, Ptma, Ptprb, Pttg1ip, Qki, RAB1, Rab5a, Rab6a, Rab7, Rabac1, Ramp2,
Rapgef2, Rarres2, Rdx, Reck, Rgcc, Rgs2, Rheb, Rhoa, Rnf145, Romo1, Rpl11, Rpl13, Rpl13a, Rpl22, Rpl22l1, Rpl27a, Rpl35a, Rpl36a, Rpn1, Rps11, Rps13, Rps20, Rps24, Rps27a, Rps6-ps2,
Rps7, Rras, Rtkn2, S100a10, S100a6, Sbds, Scel, Scn3b, Scn7a, Scnn1a, Sec61g, Selenbp1, Selenok, Selenop, Selenow, Sem1, Sema3c, Septin7, Serf2, Serinc1, Serinc3, Serpina3g, Serpinb6a, Serping1, Slc39a8,
Slc43a3, Slc6a14, Slco2a1, Smarca2, Snhg8, Snrpe, Snx17, Snx2, Sod1, Sox18, Sptan1, Sptbn1, Sptssa, Sqstm1, Srp54a, Ssr3, St8sia4, Stub1, Sumo1, Sumo2, Tbx2, Tcf21, Tcf4, Tef, Tek,
Tgfbr3, Thbd, Timp3, Tjp1, Tm4sf1, Tm9sf2, Tmco1, Tmed2, Tmem100, Tmem123, Tmem204, Tmem205, Tnn, Tns1, Tns3, Tnxb, Tomm20, Tpm4, Tppp3, Tprg1l, Tsc22d1, Tsc22d3, Tspan12, Tspan13, Tspan2,
Tspan4, Tspan7, Txnip, Ubl3, Upk3b, Uqcrb, Vamp3, Vegfa, Vim, Vti1b, Xbp1, Xdh, Ywhab, Ywhaz, Zfp503

Study: GDS2024
